# GABARAPL1

Organism: Homo sapiens
Source: CM4AI KOLF21J CRISPRi Gene Perturbation Atlas, Harmonizome

Up-regulated genes (267):
CRHBP, FAM167A, FLI1, RGPD5, SAMD4A, GJA10, RBPJL, RAB9B, PROZ, SOX30, FXYD2, SLC52A1, C5orf22, SNX20, SMKR1, ALDH1L1, USP4, GARIN1A, GPRASP1, CLIP4, PPP1R14D, UTS2, SAMD15, DNAH10, RNASE1,
AHNAK2, AKAP8, ZCCHC12, ACSS1, ETFDH, PRR29, ARHGEF33, PTGDR, GFI1, KPNA2, RUFY4, CTF1, MEX3B, AKAP7, OLFML1, EFCAB12, THAP7, IL1R1, BARX2, PIK3IP1, FOSL2, SPEN, HORMAD1, SMIM45, TMEM222,
LRRC15, TSPEAR, CNR2, NHLRC1, TRIM10, SH2D1A, CLUL1, NPFFR1, TMEM91, ARHGAP20, SLC34A2, PRB3, PLEKHA8, SCN3B, C2CD4D, KCNT1, CHADL, MMP10, TYR, TM4SF19, DCAF12L1, MRPL27, CROCC2, SLC16A11, PTPRQ,
TNFSF10, SLC10A4, PRDM7, ADAM18, NPM2, CHL1, FUT2, TNFRSF11B, CAMK2A, ANKRD53, CCN3, VTN, MISP, KCNH4, LINS1, SP100, NOTO, TCL1A, OGFOD2, FHL3, CD68, IDI2, CDSN, LRRC32, TRPM2,
PLGLB1, MORN4, TMOD4, QSOX1, NIPSNAP3B, AZU1, UBE2U, SYCP3, TSPAN9, OLIG1, DDX4, MSMP, TAS1R1, EOLA1, ASGR2, SERPINB2, GCSAM, CHSY3, RAPSN, IL18, UPK3A, CLDN5, ITGA11, DNAJC5G, SLC16A13,
TULP2, CFAP144, NEUROD4, SOX10, ASPNAT, ARMH2, CBY3, DNAJB13, AVPR1B, SH2D3A, DCAF4L1, FOXC1, KHDC3L, UBA3, NPAP1, PCDHGA11, HHEX, FPR2, DRC12, ALDH3A1, CD1C, LCN1, GOLGA8T, OSTN, MS4A5,
PCDHGA12, MS4A12, TMEM185B, MIA, GCGR, DOK7, ACTB, SERPINB3, DGCR6, MAS1, CABP4, PABPC1L2B, CCDC68, MGAM, ABCC2, CATSPERZ, SLCO2B1, ANKRD44, AK5, SLC1A5, BBS12, BARX1, AGBL3, MRLN, ZNF443,
USP50, KCNK3, IKZF4, CH25H, CLDN34, TSHZ1, MPZL2, PTGER2, MYOT, TIMM22, RBM46, MYBPHL, TEX53, HNRNPAB, BIN2, NAALAD2, SEL1L2, STARD6, DLEC1, GOLGA8H, HLA-B, DHH, CCR6, ST8SIA4, NOS2,
NLRC4, C19orf73, THAP8, CDK11B, PNPLA1, PLCZ1, TSPAN1, OR2A1, DIXDC1, MTUS1, PCDHB1, SIDT1, IL1A, ATG9B, CRYBA1, DNAH3, GDNF, LY6G6C, DQX1, PEX11G, MRRF, IRX1, LGSN, SLC24A4, TMEM61,
SACK1A, GJA3, HIGD1C, ZNG1A, BTG4, TMEM233, CLDN2, CPO, AKR1C2, PCDHAC2, FGF19, HLA-DQB1, CSNK2A3, GLYATL1B, AGPAT1, P2RY2, KCND1, TNFSF4, DUOX2, CALR3, TMPRSS11D, SMIM38, HSD17B8, LOC124902436, TBXT,
YTHDF1, GSTA1, BHLHA15, AGAP9, GABRR2, CFAP157, KL, NHLH1, CABYR, OXER1, YIPF7, CSNK2A2, SCRT2, ERICH3, GIP, DAPL1, CD22
